Organism: Homo sapiens
Source: Enrichr library LINCS L1000 Chem Pert
Set type: genes differentially expressed after treatment with a drug or compound
Resource: https://clue.io/

Up-regulated or higher (120):
- MYO6 (myosin VI)
- DDX3Y (DEAD-box helicase 3 Y-linked)
- CREBL2 (cAMP responsive element binding protein like 2)
- PRKAR2B (protein kinase cAMP-dependent type II regulatory subunit beta)
- RPL22 (ribosomal protein L22)
- FBN2 (fibrillin 2)
- PEG3 (paternally expressed 3)
- NOP53 (NOP53 ribosome biogenesis factor)
- GATA3 (GATA binding protein 3)
- GRN (granulin precursor)
- MEIS3P1 (Meis homeobox 3 pseudogene 1)
- SOCS2 (suppressor of cytokine signaling 2)
- NSG1 (neuronal vesicle trafficking associated 1)
- TBC1D9 (TBC1 domain family member 9)
- NEAT1 (nuclear paraspeckle assembly transcript 1)
- SLC35E2B (solute carrier family 35 member E2B)
- HMOX1 (heme oxygenase 1)
- RPL15 (ribosomal protein L15)
- LPIN1 (lipin 1)
- RPL27A (ribosomal protein L27a)
- FST (follistatin)
- SH3BGRL (SH3 domain binding glutamate rich protein like)
- HBP1 (HMG-box transcription factor 1)
- KLHL24 (kelch like family member 24)
- IRS1 (insulin receptor substrate 1)
- H2BC5 (H2B clustered histone 5)
- PLAAT4 (phospholipase A and acyltransferase 4)
- GPX3 (glutathione peroxidase 3)
- ATP9A (ATPase phospholipid transporting 9A)
- CAMLG (calcium modulating ligand)
- NR1D2 (nuclear receptor subfamily 1 group D member 2)
- IGBP1 (immunoglobulin binding protein 1)
- MTMR11 (myotubularin related protein 11)
- PLK2 (polo like kinase 2)
- EIF4B (eukaryotic translation initiation factor 4B)
- RPS11 (ribosomal protein S11)
- C1QB (complement C1q B chain)
- DUSP1 (dual specificity phosphatase 1)
- PRUNE2 (prune homolog 2 with BCH domain)
- EVL (Enah/Vasp-like)
- TSC22D3 (TSC22 domain family member 3)
- IFITM1 (interferon induced transmembrane protein 1)
- MARCHF6 (membrane associated ring-CH-type finger 6)
- PYCARD (PYD and CARD domain containing)
- ERBB3 (erb-b2 receptor tyrosine kinase 3)
- RPL36 (ribosomal protein L36)
- CCNI (cyclin I)
- WDR45 (WD repeat domain 45)
- C1QA (complement C1q A chain)
- AZGP1 (alpha-2-glycoprotein 1, zinc-binding)
- CST3 (cystatin C)
- BNIP3L (BCL2 interacting protein 3 like)
- ARHGAP29 (Rho GTPase activating protein 29)
- MEIS1 (Meis homeobox 1)
- FOXN3 (forkhead box N3)
- FOXO4 (forkhead box O4)
- WASL (WASP like actin nucleation promoting factor)
- FOLR1 (folate receptor alpha)
- SELENBP1 (selenium binding protein 1)
- GSN (gelsolin)
- H2AC6 (H2A clustered histone 6)
- CP (ceruloplasmin)
- HSD17B11 (hydroxysteroid 17-beta dehydrogenase 11)
- TPP1 (tripeptidyl peptidase 1)
- SYF2 (SYF2 pre-mRNA splicing factor)
- DDIT4 (DNA damage inducible transcript 4)
- CCNG1 (cyclin G1)
- CITED2 (Cbp/p300 interacting transactivator with ED-rich tail 2)
- SELENOP (selenoprotein P)
- ENPP1 (ectonucleotide pyrophosphatase/phosphodiesterase 1)
- RBPMS (RNA binding protein, mRNA processing factor)
- PCBP2 (poly(rC) binding protein 2)
- HLA-E (major histocompatibility complex, class I, E)
- ETS2 (ETS proto-oncogene 2, transcription factor)
- ARMCX1 (armadillo repeat containing X-linked 1)
- CFI (complement factor I)
- EIF1AY (eukaryotic translation initiation factor 1A Y-linked)
- CD163 (CD163 molecule)
- TMT1A (thiol methyltransferase 1A)
- SPATA20 (spermatogenesis associated 20)
- VAT1 (vesicle amine transport 1)
- LXN (latexin)
- ZNF277 (zinc finger protein 277)
- EIF3F (eukaryotic translation initiation factor 3 subunit F)
- GPR137B (G protein-coupled receptor 137B)
- RPL31 (ribosomal protein L31)
- MS4A4A (membrane spanning 4-domains A4A)
- LGALS8 (galectin 8)
- EIF3E (eukaryotic translation initiation factor 3 subunit E)
- PNRC1 (proline rich nuclear receptor coactivator 1)
- BAZ2B (bromodomain adjacent to zinc finger domain 2B)
- EPS8 (EGFR pathway substrate 8, signaling adaptor)
- SNHG32 (small nucleolar RNA host gene 32)
- ZNF91 (zinc finger protein 91)
- IGF1R (insulin like growth factor 1 receptor)
- ATP6V0E1 (ATPase H+ transporting V0 subunit e1)
- MINDY1 (MINDY lysine 48 deubiquitinase 1)
- MAFB (MAF bZIP transcription factor B)
- CCNG2 (cyclin G2)
- RPS4Y1 (ribosomal protein S4 Y-linked 1)
- POLR1D (RNA polymerase I and III subunit D)
- ACKR3 (atypical chemokine receptor 3)
- SMAD3 (SMAD family member 3)
- TXNIP (thioredoxin interacting protein)
- ST6GALNAC2 (ST6 N-acetylgalactosaminide alpha-2,6-sialyltransferase 2)
- FCGR1BP (Fc gamma receptor Ib, pseudogene)
- TFF3 (trefoil factor 3)
- CLEC2B (C-type lectin domain family 2 member B)
- LETMD1 (LETM1 domain containing 1)
- ESR1 (estrogen receptor 1)
- JUND (JunD proto-oncogene, AP-1 transcription factor subunit)
- SCAMP1 (secretory carrier membrane protein 1)
- GLUL (glutamate-ammonia ligase)
- OPTN (optineurin)
- GAS6 (growth arrest specific 6)
- MTUS1 (microtubule associated scaffold protein 1)
- CRTAP (cartilage associated protein)
- KLK11 (kallikrein related peptidase 11)
- CD300A (CD300a molecule)
- WDTC1 (WD and tetratricopeptide repeats 1)

Down-regulated or lower (75):
ACOT7, ASNS, ATAD2, BRCA1, BTG3, CCNA2, CD320, CD58, CDC25A, CDC6, CHEK2, CHN1, CKS1B, CSE1L, DNAJC9, DSCC1, DTL, ENC1, EREG, FABP5, FABP7, FAH, FEN1, GINS1, GINS2,
GLRX2, H2AX, H4C3, HAT1, HNRNPAB, IMPA2, LRRC59, LUM, MALT1, MARS1, MCM10, MCM5, MCM6, MCM7, MKI67, MYBL1, MYBL2, NME1, NOLC1, ODC1, PARP2, PCNA, PNP, POSTN, PRPF4,
PYCR1, RANBP1, RFC4, RRM2, SDC2, SLC16A1, SMC2, SMCO4, SRM, STRA13, TCL1A, TFRC, TIMELESS, TRIB3, TRIP13, TSPYL5, TUBA4A, TUBB6, TUBG1, UBE2E3, UBE2S, UCHL5, YME1L1, ZNF331, ZWINT

Gene list: LJP006 MCF7 24H-GDC-0941-10
